Gene set: CRCGN009_HEPG2_24H:I09
Species: Homo sapiens
Database: Harmonizome dataset Carcinogenome Chemical Perturbation Carcinogenicity Signatures
Description: (3r,4r,5r,13ar,13br)-4,5-dihydroxy-3,4,5-trimethyl-4,5,8,10,12,13,13a,13b-octahydro-2h-[1,6]dioxacycloundecino[2,3,4-gh]pyrrolizine-2,6(3h)-dione 5.31 um perturbation at 24 h in HEPG2 (Carcinogenome)
Set type: small molecule perturbation
Association: gene-small molecule perturbation associations by differential expression of gene following small molecule perturbation
Measurement: gene expression by L1000 assay

Increased expression (33):
HERC6, HEBP1, UBQLN2, C2CD2, TAC4, EVL, ADRB2, DYNLT3, LYN, MYLK, E2F2, SH3D19, EPN2, KCNK1, WDR7, CCNF, NFATC4, NUDT9, GATA2, SLC27A3, DNMT3A, RXYLT1, CDPF1, HYOU1, MEST,
JADE2, TXNL4B, DPY19L1, SPTAN1, RAI1, PMM2, CDH18, RAB3A

Decreased expression (37):
ZNF586, TM9SF3, MAPK13, CASP7, STK25, TLR4, ADI1, HERPUD1, DNAJA3, DSG2, FAIM, DNTTIP2, CSK, CCNB2, TCTN1, TM9SF2, PSMB10, ZNF587, ZNF587B, CDC25B, OXA1L, PLA2G15, HEATR1, SLC7A5, ZNF134,
ZW10, GATC, PEG10, STK38, DERA, SSBP2, TSKU, ZNF91, IFRD2, PLBD1, TXLNA, CRISPLD2
